# CPC006 NOMO1 6H-abt-751-10.0

Organism: Homo sapiens
Source: Enrichr library LINCS L1000 Chem Pert
Set type: genes differentially expressed after treatment with a drug or compound
Resource: https://clue.io/

Up-regulated or higher (118):
AAK1 ABHD17B ADAM28 ADAR ADCYAP1 AIMP2 AK2 AKR7A3 AMACR ANKLE2 ANKRA2 AP1M2 APOE AQP1 ARID5B ARMH3 ART1 ASGR1 ATF1 ATF7IP2 ATOH1 ATRAID ATXN2L B4GALT4 BABAM2
BCAT1 BCKDK BCL10 BHLHE40 BIK C2orf72 CA12 CA14 CA4 CARMIL1 CBX8 CCDC106 CCR9 CD84 CDC45 CDHR1 CENPM CEP68 CEP76 CFH CHMP1B CLDN7 CLEC7A CLN8 CLU
CNPY2 COX7C CPA2 CTBP2 CXCR5 CYP3A43 DLEC1 DNAJC12 DNTTIP2 DPM2 EDEM3 EFR3A EHD1 EIF1AX EIF4B EIF5B EMC7 EPHA3 EPS15L1 F11R GAA GINS2 GLI2 GLUL GORASP2
HDAC6 HEY1 HNRNPH3 HRC HTR5A JPT2 KCNJ1 KCNK10 KCNMA1 KIF14 KIF18B KPNB1 LOC100505960 LPAL2 MAP4K5 MIA2 MYCBP NOS3 NOSIP NTRK2 OSER1 PIH1D1 PKP3 PNOC PPP1R9A
PRPF18 RFC5 RNH1 SCRN1 SMC1A STX1A SYK SYNE2 TSC22D3 UBE2J1 VPS26C WDR26 XBP1 XRCC4 ZNF329 ZNF365 ZWINT ZXDB

Down-regulated or lower (79):
SLITRK2, PHC1, HMGCS1, FRZB, ITGB4, ACTL7A, HR44, HUS1, INTS9, WSB1, ABCE1, GUF1, PPP1CA, SMARCC1, ASF1A, OR10J1, ATP6V0E1, ASPH, ITGBL1, BIRC3, GNRHR, PREPL, CRK, CD7, JMJD7,
BTD, EID1, EFCAB14, ATG12, PRKACA, DEFB1, SMYD3, AGPAT1, TADA3, LPAR2, CRISP3, CNTNAP1, CASKIN2, HS2ST1, ARNT, DR1, GUSBP11, BBS7, CCND1, PAICS, S100A13, EPRS1, ERG28, KLHL26, NPAS2,
CEP97, ATP5PO, ZMYM2, MTERF3, TMEM258, ADCY2, NPR2, BRD3OS, CILP, CSNK1E, CLK2, LDAH, BMAL1, CFLAR, BZW1, RPL39L, LRRC41, TOR1AIP1, HOOK2, RARB, DOCK9, ISL1, FGA, GRM5, TBC1D30,
PCK2, APBA1, DRD3, GYG2
